Organism: Homo sapiens
Source: Enrichr library RNAseq Automatic GEO Signatures Human
Set type: genes differentially expressed between conditions of a GEO RNA-seq study

Up-regulated or higher (250):
ABCA1 ABHD17C ACKR3 ADRA2C AKAP13 ALDH6A1 ALG3 ALOX5AP ANTXR1 ARL5B ARL6IP5 ARRDC3 ARSG ASAH1 ATG9A ATOSA BABAM2 BAMBI BASP1 BCL2L11 BDKRB2 BMP2 BNIP3L BRSK1 C17orf58
C1GALT1C1 C1QTNF7 CALCOCO1 CAMK1D CAPN6 CBLB CCN2 CCN4 CDKN2B CEBPD CEMIP CFH CGA CHD9 CHST2 CITED2 CLDND1 CLN5 CLU CMIP CNR1 COG6 COL15A1 COL5A2 CPEB4
CPT1C CREBRF CRIPT CTSL CTXN1 CUL4B CYB5R1 CYFIP2 DCAF8 DDRGK1 DEPP1 DHRS3 DNAAF9 DNAJC16 ECH1 EFHD1 EIF3H EMC3 ENTPD4 EOGT EPAS1 EPS8 ERBIN ERMP1 ETS2
EVA1C FAM135A FAM8A1 FAXDC2 FBXO32 FGF9 FHL2 FKBP10 FKBP7 FNDC3A FOSL2 FOXO1 GAA GAB2 GCC2 GDE1 GDPD1 GJA1 GLRX GNAQ GNB5 GNS GPR107 GPR137B HBP1
HDAC4 HEG1 HR HSPA2 IGF1R IGFBP1 IL10RB IL17RC IL1R1 IMPA2 ING1 INSR JKAMP JMY KAT6B KCND2 KDM6B KIF13B KLF9 KRTCAP2 LDLR LEPROT LEPROTL1 LPCAT3 LRPAP1
LTBR LUM MAML3 MANSC1 MAOB MAP2 MAP3K1 MAP3K5 MAPK6 MASP1 MCC MOGS NATD1 NCKAP5 NDRG1 NPR1 OCEL1 OGFRL1 OLFML1 ORAI3 OSBPL2 OSGIN2 P3H1 PAIP2 PALMD
PAWR PBXIP1 PCMTD1 PCSK5 PCYOX1 PDE3A PDE4B PGRMC2 PHF21A PISD PKIG PLD1 PLXDC2 PNPLA2 PNRC1 PPARA PPP2R1B PRDM1 PRKAB2 PRL PRRG1 PSD3 PYGL RAB3A RAI14
RANBP10 RASL11B RB1CC1 RBKS REXO2 RGCC RNF103 RPN1 RPRM RTL10 SARAF SAT1 SCAP SECISBP2L SEMA3B SERINC1 SGTB SIK1 SIK2 SIL1 SLC17A5 SLC22A17 SLC2A10 SLC35A2 SLC37A3
SLC40A1 SLC46A1 SLC46A3 SLC48A1 SMG8 SNAPC3 SNCA SNX9 SORBS1 STAMBPL1 SUCNR1 SUCO SULF2 SUSD6 SVEP1 SVIL SYT11 TAF7 TBCEL TCF7L2 TFPI2 TM9SF2 TMED4 TMEM135 TMEM167A
TMEM205 TMEM260 TMEM59 TMOD1 TOB1 TPRA1 TRIQK TSKU TSPAN31 TTC17 TWIST2 TXNDC15 UBE2D1 UBE2H URB1 VGLL4 VSTM4 WDR86 WFS1 WIPI1 WNT5A ZBTB1 ZBTB38 ZHX2 ZNF160

Down-regulated or lower (250):
ACTL6A, ANKRD13A, ANLN, ANP32E, APOBEC3B, ARHGAP11A, ARHGAP19, ARHGDIA, ASPM, AURKA, AURKB, B3GLCT, BARD1, BCL2L12, BIRC2, BIRC5, BRIP1, BUB1, BUB1B, BUB3, C12orf75, C18orf54, CACYBP, CAD, CALM3,
CAPN2, CAVIN1, CBR3, CBX5, CCNB1, CCNB2, CCND1, CCNF, CDCA2, CDCA3, CDCA8, CDKN2C, CENPE, CENPF, CENPI, CENPK, CENPO, CEP128, CEP55, CEP78, CIP2A, CIT, CKAP2, CKAP2L, CKAP5,
CKS1B, COPS3, CORO1C, CPNE2, CTNNAL1, DBF4, DBF4B, DDX39A, DDX54, DEK, DIAPH1, DIAPH3, DIRC3, DKC1, DNA2, DOP1B, DRAP1, DTYMK, DYNC2I2, DYSF, ECT2, EMP1, EPHB2, ERCC6L, ERI1,
EXOSC2, EXOSC8, EZH2, FANCD2, FANCI, FANCM, FBL, FCRLB, FIGNL1, FIRRM, FLNC, FN3KRP, FOSL1, FOXM1, FUS, FXYD5, GAS2L3, GINS1, GINS4, GTSE1, H2AX, H2AZ2, HAS2, HAUS5, HAUS8,
HJURP, HMGA1, HMGA2, HMGB2, HMGN2, HMMR, HYLS1, INCENP, INSYN2B, IQGAP3, IRAK1, KCNMA1, KIF11, KIF14, KIF15, KIF18A, KIF20B, KIF22, KIF23, KIF2C, KIF4A, KIFC1, KNTC1, KPNA2, LMNA,
LMNB2, MAD2L1, MAZ, MCM4, MCM5, MCM7, MCM8, MELK, MIS18A, MKI67, MND1, MRTO4, MSN, MTCL2, MXD3, MYBL2, MYO7B, MZT1, NCAPD2, NCAPD3, NCAPG, NCAPG2, NCAPH, NDC1, NDC80,
NEDD4, NES, NR3C1, NRM, NSD2, NTM, NUF2, NUP93, ORC6, PAICS, PARPBP, PBK, PFAS, PHF19, PIMREG, PLK4, POC1A, PODXL, POLE, POLQ, PRC1, PRIM2, PRR11, PRR16, PSMC3,
PSMD2, PTTG1, PXN, RACGAP1, RAD18, RBL1, RECQL4, RFC2, RFC3, RFC5, RFLNB, RPP30, RRM1, S100A10, SACS, SASS6, SGO1, SHCBP1, SHMT1, SKA1, SLC16A2, SLIT2, SMC2, SMC4, SMTN,
SNRPB, SNRPD1, SPAG5, SPC24, SPC25, SPDL1, SRGAP2, SRSF1, SRSF2, SRSF7, SSRP1, SSTR1, STIL, STMN1, SUV39H1, SYT16, TACC3, TELO2, THOP1, TICRR, TIMELESS, TK1, TMPO, TNC, TNFRSF12A,
TNFSF4, TONSL, TPM3, TPX2, TRA2B, TRIM59, TRIP13, TTK, TTLL12, TUBA1B, TUBA1C, TUBB, TUBB4B, TUBB6, UBA6, UBE2C, UBE2T, UHRF1, VANGL1, VIM, WDFY2, XRCC2, YWHAH, ZNF185, ZWINT

Gene list: Inferring Communication Maternal-Fetal Interface GSE87692 1
Study: GSE87692
